haloperidol-418
Homo sapiens, Harmonizome dataset CMAP Signatures of Differentially Expressed Genes for Small Molecules

Set type: small molecule perturbation
Association: gene-small molecule associations by differential expression of gene following small molecule perturbation
Measurement: gene expression by microarray

Increased expression (99):
ACBD4 ACTC1 ADISSP ARPIN ATXN2 ATXN2L BHLHE40 BMPR2 BTD C8B CANX CBFA2T2 CCDC71 CCNP CD79A CD93 CDH18 CEP41 CIAO3 CLCN7 CLEC10A CLTA CLUHP3 COL11A2 COLEC12
CRNN CRTAC1 CRYAA CSF1R CYP2A7P1 DENND3 DGCR2 DLK2 DNAH3 DRP2 DUS2 DYRK1B EFNB3 ELMO2 ENGASE EPOR FAM107A FAM153A FEM1B FGA FLJ11292 FMO6P FN1 FNDC3A FRMD1
GINS3 GOSR1 GPR4 HEG1 HSPA6 HTR4 HTR6 IDH3G IFIT3 IFT38 INE1 KIAA0509 LAIR2 LAMA3 LENEP LILRA6 NKIRAS2 NMT1 OAS3 PCP4 PDE6A PEG3 PGS1 PHC3 PHEX
PHOX2A PLCL2 PLEKHG3 POP1 POU5F1B PRB1 PTPRA PWP2 RAB8B RRAS RRP12 SLC17A7 SLC66A3 SURF2 TINAGL1 TNFRSF13B TNS1 TRIM14 TSHZ2 VDR VRK3 WNT7A ZBED2 ZGPAT

Decreased expression (100):
- AAAS (aladin WD repeat nucleoporin)
- ACADM (acyl-CoA dehydrogenase medium chain)
- ADAMTSL4 (ADAMTS like 4)
- ARNT2 (aryl hydrocarbon receptor nuclear translocator 2)
- ARSA (arylsulfatase A)
- AXIN1 (axin 1)
- B4GALT7 (beta-1,4-galactosyltransferase 7)
- BICD1 (BICD cargo adaptor 1)
- BRIP1 (BRCA1 interacting DNA helicase 1)
- CASP3 (caspase 3)
- CDK5RAP2 (CDK5 regulatory subunit associated protein 2)
- CHPT1 (choline phosphotransferase 1)
- CKAP2 (cytoskeleton associated protein 2)
- CLEC1A (C-type lectin domain family 1 member A)
- COBL (cordon-bleu WH2 repeat protein)
- COMMD8 (COMM domain containing 8)
- CORO1A (coronin 1A)
- CRABP1 (cellular retinoic acid binding protein 1)
- CRBN (cereblon)
- CROCCP2 (CROCC pseudogene 2)
- CRY1 (cryptochrome circadian regulator 1)
- CSGALNACT2 (chondroitin sulfate N-acetylgalactosaminyltransferase 2)
- CTLA4 (cytotoxic T-lymphocyte associated protein 4)
- DCP1A (decapping mRNA 1A)
- DCPS (decapping enzyme, scavenger)
- DGKD (diacylglycerol kinase delta)
- DMXL1 (Dmx like 1)
- DNAAF2 (dynein axonemal assembly factor 2)
- DYSF (dysferlin)
- EFNA1 (ephrin A1)
- EHD3 (EH domain containing 3)
- EPM2AIP1 (EPM2A interacting protein 1)
- EPN3 (epsin 3)
- FANCF (FA complementation group F)
- FBXO5 (F-box protein 5)
- FCHSD2 (FCH and double SH3 domains 2)
- FGF16 (fibroblast growth factor 16)
- FNDC11 (fibronectin type III domain containing 11)
- FOXD1 (forkhead box D1)
- FZD2 (frizzled class receptor 2)
- GABRR1 (gamma-aminobutyric acid type A receptor subunit rho1)
- GDF3 (growth differentiation factor 3)
- GPN3 (GPN-loop GTPase 3)
- HINFP (histone H4 transcription factor)
- IL36G (interleukin 36 gamma)
- KIAA0513 (KIAA0513)
- KIF20B (kinesin family member 20B)
- KIR2DS1 (killer cell immunoglobulin like receptor, two Ig domains and short cytoplasmic tail 1)
- LINC00216 (long independently transcribed non-coding RNA 216)
- LOC100286895 (cell division cycle 27 homolog pseudogene)
- LRFN4 (leucine rich repeat and fibronectin type III domain containing 4)
- MANSC1 (MANSC domain containing 1)
- MEGF6 (multiple EGF like domains 6)
- MNAT1 (MNAT1 component of CDK activating kinase)
- MST1R (macrophage stimulating 1 receptor)
- MTR (5-methyltetrahydrofolate-homocysteine methyltransferase)
- MUL1 (mitochondrial E3 ubiquitin protein ligase 1)
- MYO15A (myosin XVA)
- NABP2 (nucleic acid binding protein 2)
- NMNAT2 (nicotinamide nucleotide adenylyltransferase 2)
- NOC4L (nucleolar complex associated 4 homolog)
- NRSN2 (neurensin 2)
- OGFRL1 (opioid growth factor receptor like 1)
- OR10J1 (olfactory receptor family 10 subfamily J member 1)
- PFKFB1 (6-phosphofructo-2-kinase/fructose-2,6-biphosphatase 1)
- PIK3C2B (phosphatidylinositol-4-phosphate 3-kinase catalytic subunit type 2 beta)
- PLEKHB1 (pleckstrin homology domain containing B1)
- POLD4 (DNA polymerase delta 4, accessory subunit)
- PP14571
- PPIP5K2 (diphosphoinositol pentakisphosphate kinase 2)
- REEP4 (receptor accessory protein 4)
- RIPPLY3 (ripply transcriptional repressor 3)
- RNF141 (ring finger protein 141)
- RPUSD2 (RNA pseudouridine synthase domain containing 2)
- SLC35E3 (solute carrier family 35 member E3)
- SLTM (SAFB like transcription modulator)
- SMO (smoothened, frizzled class receptor)
- SMYD5 (SMYD family member 5)
- SUSD4 (sushi domain containing 4)
- TAF15 (TATA-box binding protein associated factor 15)
- THBS3 (thrombospondin 3)
- TJP2 (tight junction protein 2)
- TPSG1 (tryptase gamma 1)
- TRAF6 (TNF receptor associated factor 6)
- TUT7 (terminal uridylyl transferase 7)
- UQCC1 (ubiquinol-cytochrome c reductase complex assembly factor 1)
- WASHC3 (WASH complex subunit 3)
- WDR18 (WD repeat domain 18)
- WT1-AS (WT1 antisense RNA)
- ZC2HC1A (zinc finger C2HC-type containing 1A)
- ZDHHC13 (zDHHC palmitoyltransferase 13)
- ZFP36 (ZFP36 zinc finger CCCH-type)
- ZNF140 (zinc finger protein 140)
- ZNF189 (zinc finger protein 189)
- ZNF195 (zinc finger protein 195)
- ZNF276 (zinc finger protein 276)
- ZNF652 (zinc finger protein 652)
- ZNF701 (zinc finger protein 701)
- ZNHIT6 (zinc finger HIT-type containing 6)
- ZSCAN9 (zinc finger and SCAN domain containing 9)
